# ACP6

Organism: Homo sapiens
Source: CM4AI KOLF21J CRISPRi Gene Perturbation Atlas, Harmonizome

Up-regulated genes (260):
ABCG5 ACER1 ACTG2 ACTL7A ADAP1 ADGRE1 ADRA1D AKR1D1 ANGPTL7 ANKRD62 APOBEC1 ARHGAP45 ASGR2 ATOH1 ATP5MGL ATP6V0D2 B3GALT4 B4GALNT1 BACH2 BLTP1 BNIP2 BTG4 BTN1A1 BTNL8 C12orf43
C20orf204 C2orf92 C9orf43 CA5A CABP4 CATSPERD CCDC27 CCDC92 CCR10 CD19 CD96 CEACAM20 CEP170 CFAP144 CFHR4 CHRNA6 CKAP4 CLCF1 CLEC4G CLEC6A CNTD1 COL6A2 COX7B2 CPNE6 CRYBA1
CRYGA CXCR2 DEFB131B DHRS2 DISC1 DOCK6 DOK7 DPYD DSC1 DUOX2 DUSP29 DUXA DYDC1 E2F4 ENTHD1 ENTPD4 EPHA4 EPO EPOP ERFE ESR1 ETV7 EVPL F5 FAM161B
FAM217A FAM86B1 FCER1G FGF10 FGF23 FNDC9 FUT3 FUT9 GABRR2 GADL1 GARIN5B GARIN6 GASK1B GBP3 GCK GGN GGTA1 GJA5 GLA GMIP GPR146 GPR68 GRAP2 GRM6 GTSF1
GUCY2F GYPE H3C2 HSD17B13 HTR3C HTR3E IDO2 IGFL3 IL23A IL5RA INHBB INPP5E IP6K3 IRX1 ITGA11 IZUMO4 JAG2 KCNE3 KRTAP13-4 LACTB LAMB3 LMNTD1 LMOD2 LMX1B LOC112694756
LOC122526780 LPA LRRC38 LTBP2 MAEL MAJIN MAP2K2 MAPKBP1 MEIOSIN MINAR2 MR1 MRLN MS4A15 MUC22 MYOT MYOZ1 NABP1 NDC80 NECTIN1 NEFM NGB NIPSNAP3B NOB1 NOL10 NPIPA7
NXPE4 OC90 OPRK1 OR1C1 OR1F1 OR2A42 OR56B2 OSBPL11 P4HA2 PADI4 PCDH12 PCDHA3 PCDHB12 PCDHGA9 PDCD1LG2 PDIA2 PDZRN4 PFN4 PHAF1 PLIN1 PLPP4 PLVAP PPP1R3C PRDM16 PROX2
PSORS1C2 PTGER1 PTK6 R3HDM2 RALGAPA1 RASSF2 RELB RIIAD1 RMI2 RNASE6 RNF113B RNF207 RNF31 RSPH1 RTL5 RUNDC3B RXFP1 S100P SACK1A SALL1 SCRN3 SEMA3G SERTM1 SFXN3 SIGLEC15
SIGLEC16 SIM2 SIX1 SLC22A9 SLC23A3 SLC27A2 SLC32A1 SLC38A12 SLC46A2 SLC46A3 SLC9C2 SLFN11 SMIM22 SMYD5 SOCS2 SP100 SPACA5 SPATA22 SPDYE9 SPEM2 SPEN SPHKAP STYXL2 SYT15 SYTL4
TAOK1 TBC1D21 TDRD1 TGM4 THEM5 THSD1 TMC2 TMC8 TMEM132B TMEM204 TMEM31 TNFSF13B TNS4 TOMM20L TP53I13 TP63 TRPC5OS TTC16 TUBA8 USP8 VN1R1 VWC2L WDFY4 YJEFN3 ZAN
ZC3H11D ZC3H6 ZDHHC14 ZNF112 ZNF185 ZNF492 ZNF503 ZNF589 ZNF736 ZNF831
